Organism: Homo sapiens
Source: DSigDB
Evidence: expression signature from Connectivity Map microarrays

Down in MCF7 cells (2):
GINS4, ZNF652

Down in PC3 cells (368):
PLPP1, PDE4DIP, MRPS18A, TMT1A, PEG3, LAMP3, MORC2, MTSS1, MEIS2, KCNAB1, ICE2, SLC30A1, SNORD45B, TMCO6, LOC100996761, VCAN, BMAL1, STK38L, GJA9-MYCBP, XK, TRMO, RPL31, ZNF45, OSBPL11, SEPTIN6,
IP6K1, LMBRD1, PKNOX1, DMAC2L, EPS15L1, ENPP4, EEF1D, C3orf52, MEF2A, MAP7, TACC2, SP140L, MAT2A, TRIM68, VASH2, DPYSL3, DNAJB2, TRMT1L, DIP2C, TRIM52, ATXN7, MID1, NRAS, ATP2C1, HMGCR,
SAR1A, CARD10, PER2, RPAIN, NIBAN1, REV3L, YY1, BLVRA, DHX9, MRPS30, ATG5, ZBTB24, LPIN2, ENO1, MSRB2, GSAP, RBM48, NBEA, PLEKHA5, CD83, FGF13, N4BP2L2, MEF2C, UBE2B, CEP350,
SNX24, EML4, MID2, MAGEH1, SPATA2, DLC1, RIC8B, SENP2, SLC35D1, ENGASE, COX5B, SLC4A7, RC3H2, ERAP1, FGFR2, PSME4, NCKAP1, RAPGEF6, CTSV, INTS6, DNAAF4-CCPG1, RNF38, NEBL, SNORD45C, RESF1,
SCAPER, GAD1, USP46, LRRC49, LETM1, MANEA, NUP98, ASB13, ATP6V0A2, ZMYND11, NXT2, SKAP2, PKP4, ERCC8, RPLP2, MYO6, GNE, QKI, PTHLH, GPATCH2L, IER3IP1, UBE2I, ELF2, CHST15, ITPR2,
SCAMP1, E2F3, PTER, DHX29, UTP18, KLHDC10, PICALM, MTO1, KRT7, LSM5, PPFIA1, CASP8AP2, IL33R, CCP110, CEP135, SLC31A2, PTGER4, DNA2, DND1, SH3GL3, FLOT1, DSE, CREBZF, EFNA5, SAXO6,
TLE3, RGS4, ANOS1, ABCC10, CELF1, SNX4, IRS2, RGS10, CDK8, ZNF764, TWF1, KDM5B, GRSF1, HAUS5, TBL1X, TTC28, HS2ST1, PCLO, PSIP1, SEC23IP, ACOX3, ZC3H11A, ARMC8, IRS1, MARF1,
HDDC2, GGPS1, UBE3B, PDE1C, SNORD45A, UBE2D4, RSL1D1, ALMS1, EDEM3, CXADR, DCUN1D4, NOVA1, RNASEH2B, VPS13A, MCM9, DHRS2, TAF9B, ARFIP1, CEP76, TASP1, NIPBL, NXPE3, ST6GAL1, HDGFL3, ADAMTSL3,
PIGL, MPDZ, OPA1, NR1D1, RHEB, TCF4, TFG, CUL3, CPD, TGIF2, EIF5B, GABBR2, MIA3, TNKS, DNAJC10, ZNF112, STX2, NSUN3, JAM3, ABHD5, BEX1, SLC25A40, SIDT2, SOCS5, LRBA,
CEP43, PALB2, MANSC1, ELOVL6, PCGF2, CPE, SLC30A3, CAMSAP1, OSGIN2, VDAC3, VPS13B, ZNF264, LOC441155, RABGGTB, DIDO1, PLEKHA2, ZNF432, PCIF1, BICD2, PTBP2, AGMAT, INSIG1, FAM13B, NMT2, ATP7B,
FUT4, INTS7, TMEM70, GUK1, ZNF184, PTBP3, WT1, ROCK2, PSAT1, SCRN3, FZD3, CCNE2, SATB2, ALG13, ISL1, F8, MTMR3, IK, TOGARAM1, HOXA1, GOSR1, ZNF804A, SPAST, TMEM47, BMP2K,
ERLIN2, LRP12, PREPL, RABGAP1L, UBXN7, RSBN1, AHI1, BRAP, OARD1, FZD5, ALDH3A2, GPR137B, MYCBP, SAP30, HRH1, HDAC4, SLC38A12, CCPG1, EEA1, DNAJC6, NCBP3, SLC9D1, SMARCA2, MGRN1, ETNK1,
FNIP1, ATXN7L3B, SUN1, ITPR1, SCYL3, MOSPD2, ADPRM, CLCN3, ANKRD12, SSX2IP, ACVR1, MACROH2A1, RAB2A, TFPI, CARMIL1, NUCKS1, CYP1B1, TCF3, LOC100996724, IRF6, TTC17, NF1, CTH, WBP4, AGGF1,
RGL1, PGK1, EFEMP1, CREBL2, ARID4B, CDKN1B, LIN7C, GUF1, PHACTR2, TPK1, ABI1, CXCL12, GNB5, EXOSC2, ANGEL2, NUDT4, DBT, ATP6V0E1, SRD5A1, MSRA, S100PBP, MZF1, CEP68, TAB2, MALT1,
HSP90B1, MAGEA3, SPEN, IQCB1, LPP, MBD5, ARHGEF9, ANKRA2, DNAJB14, TUT7, LIMK2, SCG5, MTMR9, ZNF696, FNBP1, YWHAZ, THRA, PDK3

Up in PC3 cells (453):
TLX2, BCL2L1, SBNO2, TGFB1, SVEP1, CAPN3, MLLT10P1, BPY2, IFT140, GUSBP15, ABO, GH1, ATP11A, MAP1A, DUX4L7, GPR17, TTC39A, LILRP2, RBPMS, IL17B, PCYT1B, ACOXL, MYH3, IGHG2, RTP4,
SEPTIN4, SMR3B, CALR, PDPN, PXN, PKD2L2, GLRA2, TCIM, KCND3, BRDT, TSPY1, PSMD5, PIWIL1, ITGAL, OMD, KRTAP1-3, MEPE, PHLDA1, SCG3, PKM, TEX13A, FABP7, CD6, VENTXP1, GGA2,
CLPTM1, PDE4DIP, CALY, IRF5, HAMP, SEMA6A, MRE11, LOC101060181, NAG18, TTC22, SLC22A7, HPR, FGF20, SMURF1, ARHGEF10, LCP2, LILRB4, SLC7A8, AKR1C4, CACNA1A, CD40, CD8A, TNP1, WASL, GRM4,
BMP7, PRB1, TSKS, GUSBP9, TRO, FGFR2, DUX4, ZNF484, IL5, CSH2, PPIAL4A, TBCAP2, SP100, TSPY3, TSR3, TRBV5-2, XAF1, ZNF221, SEZ6L, GP2, VDAC1, ANGPT2, NECTIN1, IGFBP7, IL1RN,
MDM2, FRMPD1, SPRR2C, MUC5B, IGLV3-10, ZNF550, CD300A, XCL1, GASK1B, TF, KHDRBS2, HMGB1P17, CAMK1D, STC1, INO80B-WBP1, DUX5, TBX10, ZC3H15, GLP1R, SPRR2B, ABCB4, TSSK2, SIX3, FLT3LG, UNC93A,
TUBB7P, ZNRF4, OSBPL10, SLC38A4, SORBS3, LCOR, HOXD10, POM121L10P, AFF1, BFSP2, FAM149A, MYH11, RBBP4P4, OPRL1, NPVF, EPHA3, LRRC23, LYZ, LCE2B, TRPM1, PBOV1, POM121L8P, CYP2U1, MMP24, MFAP5,
LOC727983, NHLH2, CCDC28B, ADRB3, PRM2, SLC11A1, ORM2, CHI3L1, CXCL14, PCDH7, DKKL1, OPRPN, TPT1P8, CCKAR, EPB41L4A, LOC100287576, MBNL1, TACR1, NRG1, HOXB8, PTEN, IGHV4-31, TSPY10, RS1, PARP8,
BTNL8, LOC100505498, MIR1257, TLN1, MORC1, PTGER3, DUX4L4, PPIAL4C, TNIP3, PDE7B, H1-5, RGS12, LEP, FOXL1, SMA4, ABCC6, APOB, SPATA1, EMX1, PHF2, NCOR2, LILRA5, APPBP2, STK3, SCT,
DUX4L8, KCNE2, PTPN22, SCN7A, IMPG1, ITGB6, CEACAM1, HOXD12, SSX1, MYH4, INO80B, EMILIN1, ADAM22, LSS, CSHL1, ALPP, ZNF44, BMP8A, CKM, KRT14, PCDHB17P, CAPN15, PML, TSPO2, TNP2,
LOC643733, PRDM2, PPDPF, FYB1, DUX4L2, DUX3, DUX4L6, PAPOLB, SERPINA1, PDE3B, SLC25A4, ABAT, ZNF81, ATF5, IGHG1, FAM215A, CASP1, CDHR5, DOK4, COL6A1, MAGI2, TSPY8, NEUROG2, BTF3P11, MERTK,
VSNL1, SMOX, KCNJ9, MAGEA11, USH1C, GC, ZPR1P1, SNORD73A, IL4, LY9, IGHM, SPANXB1, POM121L9P, TFAP2A, MUSK, PLN, MAB21L2, ELOA2, TAF4, SGCA, PPP1R2C, ATP1B4, SCN2B, LOC202181, EFCC1,
TSPY4, LAMB4, MYH6, SMR3A, DUX4L3, SCGB2A1, RPS29P28, GRM8, SIGLEC8, RASSF9, MTA1, GUSBP3, NHERF2, TJP3, LRRN2, ADAM8, UGT2B17, LPAL2, POM121L1P, NR5A2, NPY, LILRB5, GABRA3, CLCA4, TEF,
PLCB1, NRXN2, IL37, SLC35E3, PTMS, FGF8, CDH6, YWHAE, POU3F3, IRAK3, ADAM28, RAB5C, GPC1, GNRH1, PLA2G2F, KCNQ1OT1, TCF3, NACA2, LARP1, DCLK2, MMP16, KRT8P17, C5AR1, ADCY8, KRT17,
EPHB1, CAMTA1, DAPK1, TEKT2, OLIG2, HMGA1, RPS3A, ARMCX1, RPLP2P1, MAP2K2, SPAG8, ZYX, HNMT, PSD4, CCDC198, EEF1A2, IFNA21, HPD, VNN1, ACTA2, SPON1, LOC100996761, RASA3, CATSPERG, CFTR,
HOXD13, LRTM1, PRKAG2, SSBP3, LOC100996724, BTN3A3, MAZ, KCNB2, GRIA3, JUP, MSMB, RARB, PBX2, PBRM1, POM121L4P, IL3, UTS2, ZNF460, HLA-DQB1, BATF, KMT2D, DEFA5, SOCS7, DMP1, SERINC2,
PADI4, SSX4B, CCL5, S100A8, DUX1, TIMM8A, RAB2A, ATRNL1, ENPEP, TMEM144, F7, SUPT20H, PPIAL4G, GNAL, LIN7A, SOX5P1, ATXN3L, CSH1, IGFBP4, SOX14, XAGE1B, CA4, ZNF440, RIC3, AFDN,
ERVK3-2, BLK, E2F2, RAB11B, ANK2, PARD6B, CLCN1, NME8, POU6F2, PTGDR, TIMM17A, MYO7A, ZNF155, EPB41, NRXN1, ALDH6A1, ARHGDIA, TRDV3, IL2, JUND, COMP, SPRR1A, EHD2, CCN6, FEZF2,
AZGP1, LOC653513, LZTS1, LARGE1, GRINA, LYVE1, IKZF1, SSX4, GABRA5, ORM1, MRPS11P1, DSPP, MTMR3, DUX4L5, TLE4, FLJ21369, DNAJB5, HTR5A, KYNU, MUC5AC, PTPRC, EVI5, SEPTIN9, CNOT3, ZSCAN12,
MIR622, PLA2G5, RERE

Compound: scopolamine
